RET KNOCKOUT MOUSE GSE32093 SAMPLE 2013
Mus musculus, KEA3, kinase perturbations GEO library

Content: genes that change after a single kinase is perturbed (GEO study)

Genes (315):
Tti1, Hoxd13, Col18a1, Rcc1, Asf1b, Wfdc15b, Arhgdia, Krt18, Mthfd2, Wdfy2, Hoxd8, Arg1, Usp39, Hoxd9, Dlk1, Asns, Pnp, Slc25a13, H2bc13, Hoxb5os, Mdc1, Psmc4, 2600001M11Rik, Srm, Cldn8,
Timm23, Larp4b, H2-DMb2, Calr, Pin4, Rps12, Rap1a, Cdc14b, Scd1, Dhx40, Cse1l, Gm9790, Psma7, Srp68, 5830408B19Rik, Prr13, Slc30a9, Mak16, Emx2, Tigd3, Hnrnph2, Clic4, Esrp1, Hspd1, Nop58,
Pip4p2, Timm8a1, Ddb1, Kpna2, Plch1, Calb1, Kdm2b, Snhg12, 3010003L21Rik, Bex1, Dcp2, Polr2l, Acsm3, Gpc1, Nckap1, Chaserr, Pcna, Psat1, Nlk, Srsf7, Nucleolin, Hat1, Gm4076, Ipo11, Tmem181b-ps,
Rprm, Ajuba, Slc2a3, Mcm10, Mat2a, Aldh1a7, Zfp691, LOC100045848, Uxt, Parl, Mad2l1, Fnbp1l, Insig1, Bex4, Mars1, Wasf1, Cdk1, Ireb2, Ssb, Naxd, Cdt1, Hnrnpu, Taf13, Rfwd3, Cycs,
Nop56, Peg10, Septin11, Zwilch, Mreg, Ppp1r14b, Dctpp1, Smc4, Gm8801, Hk2, Enc1, AU020206, Ect2, Bud31, Pdap1, Snrpb, Cldn7, Mal2, Hmga1b, Gnl3, Ezh2, Pde3b, Hnrnpll, Zfp334, Hdgf,
Dhcr7, Krt8, Iws1, Nup37, Polr2b, Cpsf4, Hnrnpa3, Rps27l, Hacd3, Cct6a, Gga2, C1qbp, Isl1, Ttc13, Exosc6, Tfap2a, Hmgcs1, Ppip5k2, Lyar, Rpa1, Lbr, Dis3, Asnsd1, Pacsin2, Hpgd,
Dnah11, Slc2a1, Aldh1a2, Fndc3c1, Ubac1, Supt16, Ahcy, Trim28, Hprt1, Crlf1, Stk4, Cdk8, G3bp2, Cxcr4, BC094435, Farsb, Snord47, Mtap, Pgam1, Ccna2, Larp4, Prkcsh, Trim59, Gmps, Zmpste24,
Ncapg, B4galt6, Smtnl2, Prc1, LOC100505088, Tab3, Anp32b, Zfp275, Pou3f3, Eno3, Malsu1, Bend3, Lratd2, Eif5, Fam98a, Cldn12, Prom1, Chtop, Pbk, Btaf1, Anp32e, Hbb-bh1, Hmgb1l, Naa50, Pdgfc,
Pprc1, Tek, Pnp2, 2610318N02Rik, Atp5mc3, Fkbp3, Gdnf, Bnip3, Psmd12, Ppa1, Acat2, Chchd1, Pfas, Tars1, Idi1, Ift74, Atf1, Uchl3, Mcm4, Gm12191, Grwd1, Rexo2, LOC100505168, Wfdc2, Hpf1,
Cd83, Rdh10, Mest, Dkc1, Iars1, Nudt11, Pantr1, Hoxb8, Ctps1, Ccne1, Slc7a6, Eif1a, Cldn6, Slc25a5, Nap1l4, Gm3373, Idh1, GM19420, Zfp955a, Mthfd1, Tex30, Fev, Pole, Mrps22, Srpk1,
Bcat1, Zfp280b, Msmo1, Cdc6, Lmnb1, Nsun2, Cct5, Mmachc, Fhl1, Cdh1, Mrpl36, Tomm34, Cdca7l, Mrpl34, Pkm, Arg2, Ret, Naa15, Sall4, Gata3, Cd81, Clspn, Hsp90aa1, Fbl, Usp10,
Zfp35, Rc3h1, Fbxo5, Cenps, Igdcc3, Hoxb1, Zgrf1, Mrpl23, Fcf1, Ldha, Dnaja1, Scd2, E330027M22Rik, Pomp, Ranbp1, Ddit4, Abce1, F2rl1, Kpnb1, Akr1b1, Fam169a, Mcm3, Rrm2, Mtm1, Spsb4,
Zfp512, Fen1, Csnk2b, Ppid, Lin28a, Hsd11b2, Foxp4, Hpcal1, Ints7, Uspl1, Psmd2, Arhgap11a, Birc5, Aars1, Pbdc1
